Organism: Homo sapiens
Source: Harmonizome dataset LINCS L1000 CMAP Signatures of Differentially Expressed Genes for Small Molecules
Set type: small molecule perturbation
Association: gene-small molecule associations by differential expression of gene following small molecule perturbation
Measurement: gene expression by L1000 assay

Increased expression (37):
1060P11.3, ADGRL2, ALDH5A1, ANK3, BHLHE40, CLDN10, CST6, CTSH, CXCL14, DHRS3, EGR1, EIF3I, GPM6A, GULP1, HOPX, HOXC6, IDE, IDS, IGFBP2, IGHM, KLK11, KLK8, LAPTM4B, LAPTM5, LIMCH1,
LYN, NQO1, PDGFRA, PIR, PLAT, RBP1, RUBCNL, SCD, SEL1L3, TCF4, TCL1A, TOM1L1

Decreased expression (70):
ADM ADRB2 AHR AKAP13 ARL4C ASXL2 BAMBI BARD1 BTG1 C21orf91 CADM1 CAST CCNE2 CD24 CDC25A CDKN2AIP CHD1 CLU CREB1 CXCL11 DICER1 DNAJB1 DYNC1LI2 DYRK2 EIF2AK3
EPB41L3 EPHA3 FAS FOXO1 FST FZD7 GALNT3 GBP1 GOSR1 GZMH HEXIM1 HOXA1 ING3 INSIG1 IRS2 KDM3A KLF5 KLHL21 MARCHF6 MED21 NEFM NET1 NFIL3 NR4A2 NRIP1
POLR1C PTGER4 PXDN RCAN1 RIN2 RPP38 RYBP S100A10 SELE SERPINB2 SLC26A2 SLC30A1 SNAI2 SRSF7 TMEM176B TNPO1 TOB2 TRA2A UBE3C ZNF292

Gene list: BRD-K19220233_JNK-9L_MDAMB231_3_h_0.37_um
